BRD-K96154586
Homo sapiens, Harmonizome dataset LINCS L1000 CMAP Chemical Perturbation Consensus Signatures

Set type: small molecule perturbation
Association: gene-small molecule associations by differential expression of gene following small molecule perturbation
Measurement: gene expression by L1000 assay

Increased expression (265):
FAM32A, RIMBP2, PIH1D1, MAP1S, ZNF302, TPD52L2, SEC61G, PIN1, SLC18A1, EFCAB14, GTPBP10, LRP6, LGR4, RBM34, FAM13A, PLSCR4, MCM3, ADGRB3, AKR1A1, SUGP1, NPY1R, CHERP, PARP6, RBM42, CDH2,
MAEA, SF3A3, SFPQ, SRSF5, COPB2, ELOB, EIF3K, GOLGA5, PDCD5, ECM2, COPE, ST3GAL6, CLCN5, SLC23A2, ZNF155, NELFE, SAFB2, ZNF444, PRKG1, GRAMD2B, NDUFB7, VPREB1, BBOX1, PRRC1, HDHD5,
PTOV1, ADH6, NPAS3, KBTBD11, SNRPA, RORB, RBM8A, PCDHA2, GPBP1L1, ZNF512B, GRHPR, NSFL1C, PCBD1, KHDRBS3, GORASP1, CTNNA2, GNL1, POLH, CD320, PSG4, PRKD2, CCND1, PPFIA1, TBC1D2B, RASSF2,
ARSL, AIFM1, GPKOW, EXOC2, SLC4A1AP, ATXN3, TRIP4, HELZ, DDX41, CDH12, SSR1, MFGE8, RARS1, ABCD4, ATP5ME, TEX41, UTP3, GOLPH3L, IL1RAPL2, SCARF1, TTC1, CLDN5, FAM174C, HIGD2A, FAM193A,
COX6B1, ARFGAP3, EXT2, PCDHGB6, ITGB8, EFNB2, DPP4, SMYD2, TSR3, AKAP9, POU3F2, DDT, FLT4, IER2, CCDC144A, RBPMS, DYNC2LI1, APAF1, ZNF235, OLAH, MTCH1, IL13RA1, IL26, BRD2, OPRPN,
TUBB2A, MSRB1, KAT6B, SPARC, ZNHIT1, BCR, GTF2F1, BAG6, SCGB2A1, ZNF135, DSP, HMGB1, PTBP1, FAIM, CDC42BPB, MMUT, RDH5, PCK1, UFD1, CETP, NADSYN1, CYP3A5, MICAL3, POLDIP3, TTYH1,
GMEB2, TRIM27, ZNF695, ZNF426, MAST2, RCAN3, IDH3B, VIP, FOCAD, GALT, PSMB8, NFASC, MXRA5, PGLS, ZXDC, ITFG1, PRSS21, ZNF672, POLR3B, CSNK1E, FH, GALNT2, SLC75A1, HOXC6, ECSIT,
PPFIBP1, DDC, PRPF6, APC, HOXB6, TLE4, DIAPH2, DYNC1I2, ITPR2, TRPC6, DNAJC1, AAMP, ZNF580, DAP, FCN2, UFSP2, SAFB, ZNF350, ELAC1, PLS3, ECI1, MZF1, RAB11FIP3, MCF2L2, TRIT1,
FAM50A, PSG7, PRG2, ACOT13, CYTH2, HTR2C, TRAF3IP2, AP3M2, PRKCA, CHMP2A, CCDC90B, PRTN3, WASHC4, FNTA, CCDC198, SCGB1D2, CPEB3, RALA, HSP90B2P, TMPRSS4, CRISP3, ZSCAN18, TMEM47, E4F1, SNAP29,
UBE2J1, GBA3, JUP, ATG13, GLG1, PPP1R11, MGAT4C, RIC8A, PTK7, TYW1, USE1, SRRM2, FGF12, DRD1, PURG, C1GALT1, RFXANK, NDUFS3, GLUD2, SMARCB1, TNIP2, SART1, PCBP2, HAND2-AS1, ZNF484,
VPS16, SOX30, HIBCH, ATRN, FRK, MMP12, ATP2B4, KLF8, UTP14A, KXD1, NBEAL2, GCAT, UCKL1, TDRD7, BIK

Decreased expression (511):
TIMM22, C11orf21, TSPAN32, BEST1, FEZ1, FNDC8, H3-3B, AVP, PDE1B, FOXN1, GFRA3, CNTN2, PGC, KLK14, ECE2, BMP5, MTHFR, PYGO1, REXO5, FAM110D, PROP1, GPR31, ZNF556, KLK12, SPOP,
MARCO, LYPD3, LIM2, SSX3, RAMP2, SLC22A14, SEMA7A, SLC16A6, EFS, FZD8, HAPLN2, KIR3DL1, GPR135, CEACAM3, PPP1R17, RPIA, GLCE, ZNF771, NOS1, PRR34, S1PR2, LYZ, CCKAR, NOX5, MAST1,
LBR, NHLH1, PVT1, LFNG, PCDHB1, CEND1, ATP1A2, NKX3-1, DNAAF8, TMEM59L, CACNG1, SCTR, NEDD4L, PRKCG, HOXB13, SPIN2A, NXPH3, CRYBB3, SSX2IP, CHRNE, SLC7A2, RSPH6A, PRKACB, TPSD1, LINC03124,
ADGRG6, VCX2, PMFBP1, TSPO, NPFFR1, PRLH, EN2, HBQ1, ELN, KAZALD1, DISC1, NEUROD4, MTNR1B, KRT33B, VWA7, GRIK5, ZBTB7B, RFX1, GRM4, RAMP3, SLC49A3, S1PR5, WFDC1, SOD3, SCN1B,
TP73, SH3BP1, SRR, SLC16A3, TDRKH, KIF5C, FGF6, CD19, H2BC13, RAB3D, ACR, FGF21, COLGALT2, TYROBP, HSF4, H2AC14, SNTA1, GPR12, SHB, BTNL3, SLC13A2, PRMT8, PGM5, GRIN1, KCNH4,
ALX3, DES, SAA3P, TBC1D9, CRYAA, P2RX2, MYOD1, MTSS1, SEMA4F, CXCR1, RIMS2, GSTCD, PTCH2, SCNN1D, SCNN1B, DIXDC1, ACKR1, SCGB1A1, SNN, PCDHA10, RNF167, GBX1, SOX21, OBP2A, CHRND,
NKX2-5, PPFIA2, KANSL3, MCTP1, HPX, CCIN, GLI1, AMHR2, MPP3, NT5M, SPRR3, LAMA1, FAM76A, DCLRE1C, PLEKHH3, FOXA1, ABCG4, DUSP13B, ADGRG1, MUC3A, FXYD1, POP1, MGAT5, TNFRSF13B, UBP1,
VWA1, WNT10B, LGI2, PRRG3, DCAF4, HPS1, AMBN, WIF1, ESR2, PRRX2, KREMEN2, SAA4, SIX1, PCDHGB5, BARX1, INO80D, TPM1, DAB1, LCN1, HBE1, HOXB1, MSMB, BPIFA1, CTF1, GATA1,
KRT33A, COLEC12, MATN3, CDK8, FOXH1, SSTR4, CDKL5, EDAR, FOXC2, KCNC2, CRTC1, SFMBT1, MYCNOS, TRIM62, PAX1, SPAG4, PDCD1, CALML3, H3C1, KLRD1, SLC7A4, B3GNT4, DKKL1, ACTL7A, CLUHP3,
SULT2B1, MAP3K10, NEUROG3, TAGLN3, MAP2K7, HTR1D, FGF17, UNKL, CGB3, TTLL3, YWHAZ, KIR3DL3, CDX4, GJA5, ADM2, TFAP4, RXFP3, GCK, DLX5, EPN3, TLK2, CADM3, FGF18, MAFK, TBKBP1,
CCDC70, SACK1E, SGCA, HEYL, ABO, PRSS22, ICOSLG, RBFOX1, GRK1, ALDH1A3, PCDHGA9, SPTBN4, NYX, TBX4, KCNC1, EFHD2, IDUA, MYL11, ABCB4, MAP3K19, SOCS7, EDA, CRYGD, CDKAL1, GDF2,
KCNMB4, GJC2, KLK2, ADCY3, MCPH1, FKBP6, PDX1, BCAS4, DNAJC4, CDK17, ADAM11, MB, GNG5, ADPRH, KLK11, OR1D2, PRPS1L1, PDE4C, RBM26, MYH11, PDE7B, MOS, SPATS2, OR7C1, SLC6A7,
HADHA, KCNAB3, MARK2, ICAM4, ITGB7, ATP5MC1, KLRG1, GRM1, NLGN3, PLCH2, C6orf15, ODC1, NUDT7, VIPR1, CRLF1, HRH3, KPNA3, SLC44A4, AOC1, DNAH17, CHRNB2, KIR2DL1, SOX1, FFAR3, PTPRT,
SLC25A42, MAPK8IP2, SEZ6L, RASGRF1, AVPR1B, FOXD3, BPY2, B4GALT3, PDIA2, NXPE3, PIP4K2A, CNNM4, GNB3, PLCB2, DEDD, SLC35B1, DENND1A, CLDN6, PRSS53, OXCT2, KIAA1614, MAP3K3, HMX1, HDAC11, TGFB3,
GLT8D2, LRCH1, GUCY2D, FGF3, ANGPTL8, HTR1A, CPQ, CEACAM5, HEATR6, TRPM8, KRT75, H1-3, CYP2F1, GPR3, HHAT, CAPN10, KLK13, VGLL1, LHX5, RNF41, ADAM20, ARL8B, MYCN, KLK3, CEACAM4,
RPL3L, CASQ2, GPR68, OTUD7B, TMEM35A, GFOD3P, CYP2A13, NPPC, NECAB3, CCL25, MAPRE3, METTL16, RHOB, FAM215A, DTX3, TRH, EMC6, FBXO2, LENEP, FGGY, AFF3, CHST8, MS4A5, GJD2, ZBTB32,
YWHAH-AS1, GNRH2, MYH6, HLA-DOA, RECQL5, NENF, HLA-DMA, NHLH2, SEMA6C, NCOA1, MYH7B, CADM3-AS1, PIEZO2, C5, FSCN2, SOX5, FLNC, H2AC13, ADAMTS13, INHA, NDOR1, ZNRF4, ENTPD6, SPCS1, LINC01260,
P2RX5, MYL4, CENPO, SYT2, SHH, B4GALT5, WNT16, RHOBTB2, JAG2, DIO3, DOK3, KSR1, KRT83, SLC7A8, SLC25A30, CACNA2D2, POLE2, CEP85, GNG3, MED9, PRDM8, DNA2, IL23A, SSTR3, BRD7P3,
EML3, VWF, DHRS7, ST3GAL2, GALNT10, HRC, ATP2A1, SLC1A6, MRPL52, CTSW, SS18L2, HAAO, ROR2, TEX28, E2F4, TRIM46, TMPRSS2, FES, GPATCH4, PLGRKT, SMPD3, SLC6A4, MECOM, ACTC1, BRSK2,
APBA1, KLRF1, KLRC3, TPPP3, NTN1, MYL10, TGOLN2, MYBPH, SPTBN2, PTGDS, CLDN11, KLRK1, ALOX15, FASLG, CD8B, DPEP2, HPCAL1, CRYM, POM121L2, MEPE, FGR, OPA1, TSPAN1, CD302, FZD9,
CHIA, SMAD9, LPP, ADAMTSL2, TYMP, TRHR, OTOF, EFCAB6, RNF208, MICB, BTG2-DT
